# CLIC3

Organism: Homo sapiens
Source: Harmonizome dataset LINCS L1000 CMAP CRISPR Knockout Consensus Signatures
Set type: gene perturbation
Association: gene-gene associations by differential expression of gene A following perturbation of gene B
Measurement: gene expression by L1000 assay

chloride intracellular channel 3. Chloride channels are a diverse group of proteins that regulate fundamental cellular processes including stabilization of cell membrane potential, transepithelial transport, maintenance of intracellular pH, and regulation of cell volume. Chloride intracellular channel 3 is a member of the p64 family and is predominantly localized in the nucleus and stimulates chloride ion channel activity. In addition, this protein may participate in cellular growth control, based on its association with ERK7, a member of the MAP kinase family. [provided by RefSeq, Jul 2008] (NCBI Entrez Gene Database, 9022)

Increased expression (250):
TIMM22, GABRP, LYN, TFPI2, STXBP2, BASP1, NIBAN1, CXCL8, CHAC1, MT1X, IPO13, TMEM158, PDZK1IP1, LCN2, HMOX1, S100A8, XIC, MT1G, CFB, MT1HL1, ISG20, MT1H, VEGFA, SAT1, VTCN1,
RUBCNL, FNDC3B, AMIGO2, CEBPB, TNFRSF10B, PLK2, SERPINB2, RGS4, SLC7A5, KRT23, S100A9, ISG15, MT1F, KRT14, MKNK2, DPEP1, CRABP1, RND3, TNNT1, CD74, JMJD6, CSRP1, FTH1, HSPA1A, PTPRK,
MAP4K4, MBL2, STC2, PARP12, PLAUR, COL9A2, RTN2, IFIT3, PHLDA2, MVP, CLTB, SUPV3L1, PABPC4, RCAN1, MAMLD1, SLC5A6, SCPEP1, TNIP1, PADI2, CDKN1A, KRT81, MMP1, SPINK1, PDE8B, PTK2B,
IKBKE, SGK1, TNIK, GADD45A, SMURF2, APOD, ENAH, GATAD2A, PI3, SQSTM1, PHLDA1, IGSF1, GPRC5A, BTG1, KRT15, GSDME, TNFRSF12A, CTSD, MMP7, GARS1, ATP2B1, TIPARP, HSPA6, PENK, STC1,
HSPH1, RAB29, BAMBI, FN1, MINK1, BIK, EEIG1, IFI27, LGMN, HDAC9, BBX, HSF1, OXTR, MICAL2, QSOX1, SDCBP, SEZ6L2, MT1E, LHFPL2, TUBA4A, PFKFB3, ZNF91, IFIT1, IL1B, IL7R,
CRYAB, DCT, NEU1, TUFT1, ALDH7A1, PLIN2, LGALS3, DNAJB2, CTNND1, GRN, ZC3H12A, PITX3, MEIS2, EHD1, FXR1, SEMA4C, GRINA, LIF, INPP4B, ASNS, H1-0, IL6, ECM1, CXCL5, IGF2R,
PHF1, FLNC, RIPK2, OSBPL10, APOBEC3B, AGRN, PELI1, PF4, IER3, ITGA3, P4HA1, GATA6, EEF1A2, PLPP2, DKK1, ELF5, PLAAT3, RAB6B, CD79A, WBP2, S100A7, GBP2, PEG10, CAPN3, WARS1,
HIP1R, TMEM132A, SYNM, NT5E, ARHGEF18, IER5, TGFA, JUNB, MT2A, ATP6V0A1, CX3CR1, NRIP3, GNAS, XPNPEP1, MBOAT7, ARHGEF2, CDCP1, PTPRO, PCSK1N, KRT5, CKAP4, FADS3, USP3, MFGE8, DLGAP4,
TCL1A, STAT6, TNFAIP3, INHBA, NAMPT, TGFBI, CKM, VAMP2, DGKZ, KLF2, SCAMP4, CHI3L2, SPINT1, POU2AF1, TSPO, CHD7, PPP1R15A, CYP1B1, GTPBP2, ZNF580, KRT7, DDIT3, ARL4C, KDM3A, TCIRG1,
TSPAN4, NRCAM, TSPYL2, CXCL1, LONP1, PPP1R1A, YPEL5, NCF1C, ENTPD4, SCN3A, SDC4, PFKM, CXCL12, TIMP1, TLK2, PMEPA1, HK2, VAV3, NDRG1, TSC22D2, CAPN6, PRRC2C, IFRD1, RIN2, CALR

Decreased expression (250):
HOPX, HBB, RPS4Y1, RGCC, IMPA2, SRSF1, TMSB15A, ALDH1A1, HOXB6, SPON1, HOXB2, AGR2, SORL1, CD99, GSTA4, SELENOP, CCNA2, TMEM230, RHOA, ID1, GNAI1, NFATC3, HPGD, CETN2, CD93,
NUSAP1, CAV2, EGLN3, PLA2G2A, SPARC, TAF9B, ENPP2, DLGAP5, STAT3, RARRES2, IL13RA2, MAP7, CDH5, NRN1, FGFR3, NNT, RBM3, TRAM1, EIF1AY, KIF20A, SPARCL1, F2R, RBBP4, VWF, HOXC6,
MGP, POLE2, DDHD2, COMMD10, GIMAP6, COL4A3, C7, CP, ALDH1A2, ADIRF, GET1, DMAC2L, PSMD10, CDS1, ADH1B, BTBD3, CFH, TMEM204, IGFBP2, SERPINB9, ALDH5A1, PBK, LANCL1, SFTPA2, FIS1,
TYMS, COXFA4L2, ZSCAN31, FBN1, ACADL, FGFR1, B3GNT1, EMCN, HMGB3, NCK1, PCK1, S100P, ACYP1, ANOS1, PTGIS, PEX3, VPS72, SPC25, HACD3, KDM5D, SMC2, FBXO5, LEPR, SLC39A6, CPE,
NR2F1, ALDOC, SCNN1A, ALDH3A2, SDHAF3, CEBPA, SPRY1, LAMA4, DCK, NPTX2, FKBP1B, PRDX2, NQO2, BRCA1, TMEM50B, EGR2, MECOM, RAD51AP1, SFTPB, PRDX4, SFTPC, NCAPD3, CLDND1, SCGB1A1, TUBB2A,
TSPAN7, GIMAP4, PTPRZ1, OIP5, IQGAP2, CALD1, ADCY3, RIOX2, JPT2, TSPAN6, RETREG1, COX7B, TFDP1, ELP1, SORD, CD200, BHMT2, ANO1, TPGS2, BDH1, CENPX, MPZL2, KIF15, FRZB, POLA1,
RHOB, FBXL5, CRYZ, EXPH5, SFTPD, SAP30, RCAN2, EXOC5, CDKN3, HSDL2, CPVL, PLPP1, CDO1, SRP72, PPA2, CKS1B, TOP2A, ITGA6, KIF14, SLIT2, ID2, HOXB7, NFYB, ATP8A1, CPT1A,
PAICS, SKIC8, IDH3A, GTF2A2, CYB5A, ELP5, PSMA3, GLUL, CEP68, ACTA2, MAD2L1, MYO5C, ANKS1B, FBXO11, UNG, E2F8, MREG, ELAVL1, CAPZB, POLR2L, HPF1, ARL3, GLTP, ITGAE, CD36,
RNF14, SPA17, SKP2, CDCA3, FHL1, GEMIN2, GDE1, PCNA, CDK5R1, TCF4, BIRC5, SSBP2, GINS2, RAB40B, TMEM14A, COL4A2, FKBP5, DSTN, DLAT, MARCHF7, PTPRN2, NDUFB6, JAM3, FOXF1, ACAT2,
CLEC1A, MRPL42, MDFIC, DAZAP2, PDCD6, LAMP3, ADPRM, GRB14, ME2, APOLD1, OLFM1, THAP12, SETMAR, COLEC12, IFT57, MS4A6A, CDCA4, PEX2, STOML2, TUBGCP4, ASF1A, IL18, ID4, HMGB1, ECI2

Link: https://ncbi.nlm.nih.gov/gene/9022
